Organism: Homo sapiens
Source: Enrichr library LINCS L1000 Chem Pert Consensus Sigs
Set type: genes differentially expressed after treatment with a drug or compound
Resource: https://maayanlab.cloud/sigcom-lincs/#/Download

Up-regulated or higher (244):
A2M, ABCC4, ACTN1, ADAM12, AHR, AIDA, AK5, AKAP7, ALDH1A2, AMD1, ANGPT1, ANXA6, ARHGAP5, ARPC5, ASAP1, ASPH, ATAD2, BCAP29, BCHE, BCL2A1, C3, C5AR1, C7, CANT1, CAP2,
CCK, CCNG1, CD52, CD84, CDC45, CDH11, CEMIP, CFB, CHI3L2, CLDN8, CLEC11A, CLIP1, CNIH1, COL1A2, COL4A5, COL6A3, COLEC12, CORO1A, COTL1, COX7B, CSK, CTSB, CTSH, CX3CR1, CXCL8,
CYCS, DBI, DDR2, DIPK1A, DKK1, DLD, DNAJA1, DNAJC10, DNAJC9, DOK5, EDEM3, EFNB3, EGR3, ELK4, ENC1, ESF1, EVI2A, F3, FAP, FJX1, FN1, FPGS, GABBR1, GBP1, GJA1,
GLIPR1, GNAS, GPHN, GREB1, GREM1, GSDME, HACD1, HIGD1A, HMG20B, HNMT, HOPX, HOXB13, HOXB2, HS2ST1, HSPA8, HTR3A, IARS2, IFRD2, IL1RAP, IL6ST, IL7R, IRF8, ITGA4, JPT1, JUN,
KCTD12, KIAA0753, KLK3, KPNA2, LAMB1, LAMP3, LAPTM5, LCN2, LCP1, LIMCH1, LMNB1, LOX, LPXN, LRIG1, LY6H, LY86, LY96, LYZ, MAGEH1, MALT1, MAOA, MARCKS, MARCKSL1, MEIS2, MELK,
METTL5, MMP11, MMP9, MOXD1, MPZL2, MRPS16, MS4A4A, MUC16, MYBPC1, NAMPT, NAV3, NCKAP1, NDUFB5, NEK7, NFAT5, NIP7, NKX3-1, NPY, NQO1, NR3C1, NRP1, NT5E, NUP85, NUSAP1, OSBPL11,
P3H2, PAIP1, PAK1IP1, PALLD, PCLAF, PCNA, PDE8A, PDLIM3, PDP1, PEG3, PIEZO2, PIN1, PLAT, PLGRKT, PLK1, PLN, POLR1D, PRAME, PRKCA, PRRX1, PSD3, PTGER3, RAB25, RAB27A, RAB32,
RAB3B, RANBP6, RAP2A, RARRES1, RFTN1, RGS1, RGS10, RGS4, RNASE6, RNASET2, RNF6, ROBO1, RPS4Y1, RPS6KA3, RSL24D1, SAMSN1, SAT1, SATB2, SCD5, SCG2, SCML1, SEH1L, SELENOF, SELENOW, SGPP1,
SH2B3, SLC12A8, SMAGP, SMPX, SMS, SMYD3, SPDL1, SPRED2, SRGN, SRP9, SSX2IP, STEAP1, SUB1, SUCLG2, TBL1X, TCAF1, TCF21, TFPI, TFRC, TGM2, THBS1, THOC7, TIMM9, TLK2, TLR4,
TMEM158, TMEM267, TMEM268, TPM4, TSPYL1, TSPYL4, TTC3, TXNDC9, TYMS, UBQLN2, WT1, XAF1, YES1, ZFHX4, ZFP36L1, ZFPM2, ZNF277, ZNF512B, ZSCAN31

Down-regulated or lower (248):
ABL1, ACD, ACKR1, ACKR3, ACLY, ADA2, ADAMTS5, ADD3, ADGRG2, ADIPOR2, ADIRF, AGPAT2, AHNAK2, AKR1C1, AKR1C2, AKR1C3, ALDH18A1, ALDH1A1, ALDOB, ANGPTL2, ANXA5, AOPEP, AP3S1, APLP2, APOC3,
APOD, AQP1, ARL4A, ASS1, ATG2A, ATP10A, ATP2A3, ATP6AP1, BASP1, BATF, BAZ2A, BMX, BTG2, BUD23, CAV1, CD9, CDH1, CDKN1C, CEACAM6, CFD, CFH, CHEK1, CHI3L1, CHRDL1, CHST12,
CLCA4, CLEC3B, CLU, CNOT4, COL14A1, COL15A1, COL9A3, COMP, COPA, COQ8A, COXFA4L2, CRIP1, CRIP2, CRISPLD2, CRTAC1, CRYAB, CSF2RB, CST3, CTBP2, CYB5A, CYP26B1, DACH1, DCLK1, DCX, DEPTOR,
DHX15, DNMBP, DPF2, EEF1D, EFHD1, ELF5, ELN, ENPP2, EPCAM, ERLIN2, ETNK1, FA2H, FABP6, FAM117A, FAM193A, FAR2, FBLN2, FBLN5, FBXO21, FCER1G, FGFR1, FGFR3, FGL2, FIS1, FLG,
FXYD1, GAREM1, GATM, GGT1, GPRC5A, GPX2, GPX3, GSTA1, GZMB, GZMK, HEATR1, HIP1, HMGN3, HOXC6, HP, HSD17B4, HSPA1A, HTATIP2, ID4, IFI27, IGFBP6, IL33R, INA, INSIG1, INSR,
ITIH5, ITM2A, JAM2, JAM3, JARID2, KCNJ15, KIAA0040, KIAA0930, KIF1B, KLHDC2, KRT14, KRT17, KRT23, KRT5, L1TD1, LITAF, LMCD1, MAB21L1, MAOB, MMP10, MT1E, MT1F, MT1G, MT1H, MT1M,
MT1X, MXD4, MXI1, MYO5C, NDUFB8, NFIB, NFKBIB, NSDHL, OLFM4, OLFML2A, P2RY14, PAN2, PCBP2, PCK1, PCSK5, PCSK6, PDCD4, PDGFRL, PDK4, PDLIM4, PDZK1, PELI2, PENK, PHACTR4, PHLPP1,
PIP, PIP4K2C, PLAAT3, PLEKHM1, PPL, PRDX1, PROM1, PROS1, PRSS3, PTBP2, PTGDS, PTGIS, PTPRZ1, PUF60, PYCARD, QDPR, RAB11FIP1, RABAC1, RAP1GAP2, RARA, RBKS, RBPJ, REC8, REG1A, REG1B,
REG3A, RUBCNL, S100A11, SCGB1D2, SCGB2A2, SEMA6A, SERPINA5, SERPINB5, SERTAD2, SF3B2, SH3BP4, SIK3, SLC12A2, SLC27A2, SLC30A1, SLC38A1, SMAD7, SPSB3, SPTBN1, SSBP2, ST6GALNAC2, TATDN2, TENT5A, TESC, TESK2,
TFF3, TGFBR3, TKTL1, TMEM45A, TNFAIP6, TNXB, TP63, TPPP3, TPSAB1, TPSB2, TTR, TUBB2B, TUFT1, TXNIP, UCHL1, USP9X, VPS72, WDTC1, ZFP36L2, ZMYM2, ZNF107, ZNF423, ZNF586

Set: Alfadolone
